MAP3K5 knockdown 96h HEPG2
Homo sapiens, Enrichr library L1000 Kinase and GPCR Perturbations

Set type: genes differentially expressed after knockdown, knockout, mutation or overexpression of the named gene
Resource: https://clue.io/

Up-regulated or higher (300):
TNFSF11, SCN1A, NGLY1, TKFC, PHOX2A, SORBS2, IL3RA, CACNA1B, NACC2, RAN, PTPN6, ZNF814, WHRN, MTR, GHR, COX8A, MED28, ADRA2C, HOXA6, CNN3, CNTRL, PATZ1, PLAGL1, FAM174B, UBTF,
KRT34, CCNT2, ELK3, FOS, CAPRIN2, LOC339290, MRPL16, FOXRED2, AGBL5, PDCD2, SIRT5, PDE6G, OTUD4, PDS5A, NSUN5P2, TK2, MRPL44, THEM6, SPECC1L, NUP62, KRT33A, LCMT2, CTIF, HOXA7, RAB11FIP3,
TSR1, TCP11L1, POM121, MAP2K5, TTLL3, DENND4B, LOC100134713, SNRNP200, ATXN2, FAM86C1P, ENOSF1, CGREF1, RBBP4, ARSD, RPL37, MRM2, POLR2J4, NEIL1, HOXA10, CEP43, PCBD1, PYROXD1, SASH3, VIPAS39, IDI1,
ALAD, SUCLG2, N4BP1, GFRA3, RNF138, AKAP4, CCIN, MAP3K13, ELSPBP1, TMPRSS5, CLUH, KLHDC2, FBXL8, INPP4A, CDC40, RNF4, NFATC1, PTGS2, DHODH, NCAN, NEU2, LOC79999, DTX2P1-UPK3BP1-PMS2P11, FBLN5, ECE1,
TXNDC15, CENPA, TJP1, HNRNPA1, RIOX2, ACTA2, ALPL, VAX2, GRAMD2B, ZFP30, NFKBIB, IRF2, WDR25, TNXB, IRX5, S100A10, MRPL39, GTF2E2, TCERG1, SRP72, WNT11, FAF1, UGT2B4, DTNB, TRPV4,
UTP25, H2AC4, SLC6A11, ACIN1, REV3L, PLD3, DLC1, FBXL4, INPP4B, DYRK1B, RBM5, PIP5K1C, CCZ1B, TRAIP, TIMM22, RBBP9, PSMC4, MATK, IBTK, CCDC69, TASL, RPL6, ZC2HC1C, CHMP6, CPPED1,
PTH1R, SETX, AAR2, LRP5, HOXA5, TTC31, MIS12, SHBG, CDK6, NEDD8, LRRC36, CEMP1, MYBBP1A, GOLGA8A, SLF2, ACSM1, VCPKMT, LOC100131510, DR1, TNNT2, TMEM248, FBXL6, DMRT1, RAB11FIP2, POP7,
ANKRD17, CES1, ONECUT2, PAICS, ARPC5L, GEMIN2, HPF1, THOC1, SMARCA5, UBA3, METTL13, BEX3, ZNF783, NSA2, CPSF1, ZNF302, UGDH, SFRP5, CREBZF, RALGAPA1, TXNL4B, DCAF6, TRMT1L, HSPB2, CDK17,
DTNA, LINC00342, GRPEL1, CMTR1, H4C2, POLE2, PARP3, ETV6, TBC1D5, GNAI1, LEPR, NGF, ELP1, ZNF446, SCTR, CARHSP1, APOE, FRK, DYM, RIF1, AP2B1, KAT8, NPHS1, COPS8, ZNF813,
KIAA0040, HLA-DPB1, NBR2, MTF1, ELP6, GGTLC2, GPT, ACAP1, COLGALT1, ST8SIA5, CCT6B, TAB2, VDAC1, DDB1, PCNP, ADSL, FES, DYRK1A, RBP3, NDUFV1, RNF114, POR, PPP2R2D, SHLD2, MCOLN1,
FHIP2B, RAPSN, GAPDH, ACADSB, AKT1, CCDC70, KLF3, MGAT1, ERF, HYAL2, HOXC10, NEFM, GDF15, LTF, CXCL2, IL16, FAM168B, AP5Z1, SGSH, MRPS12, ELOVL5, VWA7, CSTF1, SIN3B, DENND2A,
RBMS3, PDS5B, CFAP410, HRC, ZNF460, NLE1, PDCD6, LIG1, TOGARAM1, CSE1L, HABP4, ENPP4, CPN2, FGL1, RRP8, TCOF1, RBM4B, ANKMY1, EED, PRMT2IP, GOLGA8B, NOP16, CDH15, WTAP, NIF3L1

Down-regulated or lower (300):
OR2H2, RNF24, SCUBE3, HPSE2, SRI, PCDHA6, CLDN9, EMX1, LINC01963, ANTKMT, HIF3A, ZBP1, SNTB2, ELAVL2, MAP4K2, DDR1, GABRR2, CISD1, AQP2, UBXN4, CERNA1, SMAD6, LMAN1L, SPOCK2, CNPY4,
GABRR1, ARF3, GPR37, ARMCX4, CELF3, DRD3, PMF1, RNF32, WT1-AS, ADAM2, PLAC4, MICU1, MYBPC3, FAAP100, ARHGAP1, PTH, CD1A, KLK8, ADAM30, COL19A1, WRNIP1, NSD3, VENTXP1, NALF1, CCR4,
OR2W1, ERC2-IT1, ACADL, SMG7-AS1, NPPC, PRAMEF11, OR2B6, RNASEL, PXMP2, PGPEP1, CYTIP, HERC6, PSMB6, KDM7A, HNRNPA3P1, LMAN2, PAPOLB, SACK1E, PANX1, FCN2, PSORS1C1, ZNF771, ABCB11, LILRA2, TRPM1,
DNM1, AMOT, B3GALT5, PI4KA, PANK4, TRPC5, ANKS1B, TEF, LINC01565, ZNF407, CCDC81, SRF, RCBTB1, IL5RA, TIMM50, NEUROD2, CCKBR, MIR622, WDR76, APEH, IRF1, MRPS18A, FOXD3, LGI2, GNG13,
SAMD9, SEL1L, DLGAP1, MAGEC3, FAM186A, STS, RNF122, SLC13A4, PSG6, LCOR, SH2D2A, SPRYD7, PAPOLG, ACRV1, ZMIZ1, RRH, MTMR8, ARHGAP25, PDE6B, TNP2, PTTG2, PRIM2, SLC25A42, DRD1, TEX12,
ZNF174, HIC1, GPR31, EXOC2, GLRA1, HERC4, ATXN7L3B, NLRP2, SPICE1, CYB561D2, POF1B, POU6F1, KCNJ14, BPNT1, MOGS, CD2BP2, PSMD2, GPATCH3, ARMC9, NOS1, RCE1, SLC25A31, PCDHB17P, ARSB, ACKR5,
THPO, ITGAE, GPR162, OR7E19P, CLK3, PTK7, SNX29, MYL7, GAD2, SLC66A1, KCNK15, CEND1, COLEC10, TXLNG, KLK14, AIM2, DLEC1, MED14, TRPM6, GJA9, NOX3, MIR600HG, TMED5, MAS1, IGH,
ZNF484, PSG3, SP2, RXFP3, ARR3, PLD2, GJC2, UCP1, RNF41, TSPOAP1, BRAF, EZH1, HCRTR1, FASTK, SLC12A5, ZNF749, FBXW4P1, BAG6, BTD, AGTR2, UBASH3A, TTC22, KLHL4, GPR25, FLRT1,
HCRT, ZNF613, TOR3A, PNLIPRP2, SLC4A10, CFAP43, HOXB8, ARHGEF9, SLC30A5, OCRL, CYLC1, MAGEA10, BBS9, ZNF41, DNAJB12, CHRNB3, CA14, TINF2, DLX5, PRPH2, KIF24, EIF2B4, FCN3, ATP2B4, CCAR2,
OR7E87P, HUS1, MC2R, ATAT1, DUX1, MAGIX, PPP6R1, ZNF550, KRT38, IMPG2, ELOVL1, ZNF335, MTSS2, STEEP1, TRGV5, RPS3, HOXA2, EMILIN2, LOC51145, CYB561, CD300A, C13ORF41, UFD1, GABRG3, GPATCH4,
TLR6, IL10RB, GRM5, SLIT1, PPARA, SOX14, VPS28, HIPK2, AGER, IRF3, MYO16, TNFSF18, RBMY2FP, CCDC82, OR2H1, PDE12, FGF8, SFTPA2, MTCH1, GALNT8, OR2F2, RHBDD3, PKP3, BSN, SEMA7A,
NCOR1, JAK3, SCN7A, SFT2D2, VWA1, DELEC1, FAM135A, MSH4, EXOC6B, HCG4, IFNA17, MPPED1, PREX2, PIGL, GNRHR, RAB27A, IFNA8, HS2ST1, DHX30, GJB3, HIGD1B, KCNK13, ADAM22, CASR, QSER1
